Organism: Homo sapiens
Source: Enrichr library LINCS L1000 Chem Pert
Set type: genes differentially expressed after treatment with a drug or compound
Resource: https://clue.io/

Up-regulated or higher (161):
TAFAZZIN, ALDH1L1, INTS9, TCF12, COPS8, ITSN1, NR3C1, IL6ST, ERO1A, FOXL1, ENPP1, ACTL7A, AIRIM, OGFOD3, ATP5F1D, EDEM3, ABI2, ITGB5, CCDC91, HUNK, CLEC16A, MPZL1, RTN3, EXOSC4, ARHGEF3,
HLF, CMAS, MLEC, NPTN, GNL3L, DGCR6L, CDC14B, ITGB2, YIPF1, DDB2, ABCA5, RAB3GAP1, TM9SF1, TCP10L3, KATNA1, MPC2, STAT3, JAKMIP2, NR0B1, FSD1, NPM3, NOX4, EI24, KCND3, P4HTM,
WSB1, ITIH4, TCP11L1, TBC1D1, FERMT2, DICER1, LOC145678, NR4A1, HACL2, NRG1, DDX28, CAPG, MTERF4, OGFRL1, PPFIBP2, CLCNKB, MAGOHB, ZNF493, BRD3OS, ADSL, AP1S1, CHAC1, ATP1B1, RELB, CHMP4A,
ATP2B1, L1CAM, FOXC2, RASA1, TGFB2, MSX1, KAZN, UBQLN2, ACD, CFLAR, COPS7B, UGCG, AASS, NFIB, CFH, GGCX, NPAT, ITGB3BP, MARS1, UTP14A, GFUS, NPM1, ITGA4, ALDH3A2, FGFR2,
TAF4, CCND2, NASP, STXBP1, PDLIM4, APOE, OAT, HUS1, BIN3-IT1, WASHC3, ADCYAP1, AQP1, MYCBP2, ELAVL2, ARHGAP12, FAM193B, ENC1, ITGB1BP1, NTRK2, ARL4A, TXNRD1, IGHMBP2, HLA-DRA, CALU, DTNA,
APOF, IGFBP1, TCERG1, ATXN2L, DPM2, CCDC177, FZR1, APMAP, GDF10, PSMD10, NR1H2, NCAPD2, JPT2, TBC1D9B, TAX1BP1, YME1L1, ITPR1, TJAP1, PCNA, DDIT4, KCNK5, DDX31, MAGI1, TAF1A, GMDS,
RAD50, TLE4, NEMP1, KIF18B, NR0B2, SYK, INPP5D, ADCY9, PRPF18, HAVCR1, ENDOU

Down-regulated or lower (193):
EED, IL1B, CHKA, CETP, TOP2A, CNTLN, FERMT2, KANSL1L, APAF1, COA1, RAB31, DCAKD, ITGB5, ATP5PB, CD86, NTRK2, JMJD6, ADAM5, DUSP3, ZC2HC1C, ABCD1, CD47, LINC00574, PTPRC, GMPR2,
ADCY2, LSR, HCN2, DHRS2, SLC35F6, EVX1, CD69, GRAMD1C, GRK3, ACSBG1, C2CD2, CDC14A, CLTCL1, ARHGEF40, HNRNPC, CRYBB1, BLOC1S1, AP4S1, HROB, EVA1B, ELMO1, GNAS, POU2F1, UBE3C, CYP1A1,
AKAP6, ZNF862, CDH8, GAP43, PSME2, GNB3, AKAP10, PIGB, ATP5MJ, CRISP3, ARHGAP25, SGF29, FLJ11292, COL1A1, ASTN1, OXCT1, RAB27A, FUBP1, KHDC4, AMH, GPRC5B, COMT, GMIP, GPATCH3, ACTB,
SACK1E, ADGRE3, TRAM2, CD6, APPBP2, ATP7A, DENR, FRAT2, CIB2, CENPA, C2orf68, CCZ1, PTGDR2, ASB1, CES3, BTN3A1, NGRN, CACNB1, BCAP29, CRB1, CCDC33, ACOT13, DAXX, ADCY1, ATP6V0A2,
GUCY1A2, FGF18, POU2F2, CRK, NIBAN1, COL5A1, ARMC8, EGFR, COL10A1, BLCAP, FAM50A, GABRG2, AICDA, ECHDC1, CHRNG, KIFBP, CALR, LAGE3, YJU2, RETREG2, ACTR5, MACF1, CNTNAP1, LDB3, GNG11,
CDH2, BBX, ARHGDIB, ARMCX5, GK, CCDC85B, ESRRA, RPN1, CDH18, PTPN1, GABRA5, CLTC, CYP2D6, SATB1, TFDP1, IKBKE, RPL39L, CYP19A1, HNRNPA1, BABAM2, CPNE6, BCAT1, CDC25A, COL4A6, GTPBP4,
ARFRP1, PRKACA, MYL9, CHIC2, GLP2R, ATP5F1C, CGREF1, CAPNS1, ARSB, DEPDC5, CDKL5, DEGS1, FAM215A, ARHGEF10, ADGRB3, GTF2A1, AOPEP, APP, COPB2, ARTN, EIF4G1, TIMM17B, ATP8B4, STAT5B, FOLH1,
ADAMTS2, H2AC8, GAST, H2BC5, CCDC40, OPLAH, GPX7, CASP10, FOXG1, ADI1, CASP7, H2AZ2, CAPRIN1, GFI1B, CD84, CEBPE, PPIG, DBN1

Set: CPC006 A375 24H-4-demethoxydaunorubicin hydrochloride (65)-0.08
